LJP005 A549 24H-TG-101348-10
Homo sapiens, Enrichr library LINCS L1000 Chem Pert

Set type: genes differentially expressed after treatment with a drug or compound
Resource: https://clue.io/

Up-regulated or higher (122):
- H2BC5 (H2B clustered histone 5)
- NSDHL (NAD(P) dependent 3-beta-hydroxysteroid dehydrogenase NSDHL)
- KDM4B (lysine demethylase 4B)
- ADGRL1 (adhesion G protein-coupled receptor L1)
- DSE (dermatan sulfate epimerase)
- ACACA (acetyl-CoA carboxylase alpha)
- PYCARD (PYD and CARD domain containing)
- FDFT1 (farnesyl-diphosphate farnesyltransferase 1)
- BEX1 (brain expressed X-linked 1)
- ACSL3 (acyl-CoA synthetase long chain family member 3)
- BBLN (bublin coiled coil protein)
- NEU1 (neuraminidase 1)
- GM2A (ganglioside GM2 activator)
- RETREG1 (reticulophagy regulator 1)
- BEX4 (brain expressed X-linked 4)
- H2AC25 (H2A clustered histone 25)
- SCGB2A2 (secretoglobin family 2A member 2)
- BCL6 (BCL6 transcription repressor)
- HMGCS1 (3-hydroxy-3-methylglutaryl-CoA synthase 1)
- PINK1 (PTEN induced kinase 1)
- STXBP1 (syntaxin binding protein 1)
- SCUBE2 (signal peptide, CUB domain and EGF like domain containing 2)
- ACSL1 (acyl-CoA synthetase long chain family member 1)
- CTSH (cathepsin H)
- SECISBP2L (SECIS binding protein 2 like)
- DUSP10 (dual specificity phosphatase 10)
- RAP2A (RAP2A, member of RAS oncogene family)
- H2BC8 (H2B clustered histone 8)
- ALDOC (aldolase, fructose-bisphosphate C)
- LSS (lanosterol synthase)
- MXI1 (MAX interactor 1, dimerization protein)
- NPC2 (NPC intracellular cholesterol transporter 2)
- TXNIP (thioredoxin interacting protein)
- AACS (acetoacetyl-CoA synthetase)
- PRAF2 (PRA1 domain family member 2)
- FOXO4 (forkhead box O4)
- SCPEP1 (serine carboxypeptidase 1)
- SULT1C2 (sulfotransferase family 1C member 2)
- SCNN1A (sodium channel epithelial 1 subunit alpha)
- LPIN1 (lipin 1)
- MYH10 (myosin heavy chain 10)
- FDPS (farnesyl diphosphate synthase)
- GRN (granulin precursor)
- GNS (glucosamine (N-acetyl)-6-sulfatase)
- HMGCR (3-hydroxy-3-methylglutaryl-CoA reductase)
- SNN (stannin)
- IRS2 (insulin receptor substrate 2)
- DHCR7 (7-dehydrocholesterol reductase)
- CCND2 (cyclin D2)
- ARHGEF7 (Rho guanine nucleotide exchange factor 7)
- PCP4 (Purkinje cell protein 4)
- APOD (apolipoprotein D)
- TFF1 (trefoil factor 1)
- TENT5A (terminal nucleotidyltransferase 5A)
- FAM50A (family with sequence similarity 50 member A)
- SLC16A6 (solute carrier family 16 member 6)
- SIDT2 (SID1 transmembrane family member 2)
- BRD2 (bromodomain containing 2)
- WLS (Wnt ligand secretion mediator)
- H1-2 (H1.2 linker histone, cluster member)
- IDI1 (isopentenyl-diphosphate delta isomerase 1)
- SEMA3C (semaphorin 3C)
- SLC6A8 (solute carrier family 6 member 8)
- DACH1 (dachshund family transcription factor 1)
- CBLB (Cbl proto-oncogene B)
- INSIG1 (insulin induced gene 1)
- TPP1 (tripeptidyl peptidase 1)
- MYO6 (myosin VI)
- SYNE2 (spectrin repeat containing nuclear envelope protein 2)
- FADS2 (fatty acid desaturase 2)
- MME (membrane metalloendopeptidase)
- MAF (MAF bZIP transcription factor)
- RRAGD (Ras related GTP binding D)
- HECA (HECA ribonucleoprotein granule regulator)
- SLC5A3 (solute carrier family 5 member 3)
- CCNG2 (cyclin G2)
- ERG28 (ergosterol biosynthesis 28 homolog)
- DDX17 (DEAD-box helicase 17)
- SERINC5 (serine incorporator 5)
- FOXO3 (forkhead box O3)
- ELOVL6 (ELOVL fatty acid elongase 6)
- DHCR24 (24-dehydrocholesterol reductase)
- MXD4 (MAX dimerization protein 4)
- IGBP1 (immunoglobulin binding protein 1)
- FASN (fatty acid synthase)
- FZD7 (frizzled class receptor 7)
- FADS1 (fatty acid desaturase 1)
- SQLE (squalene epoxidase)
- CASP10 (caspase 10)
- ACKR3 (atypical chemokine receptor 3)
- ABCA5 (ATP binding cassette subfamily A member 5)
- CYP51A1 (cytochrome P450 family 51 subfamily A member 1)
- ABHD2 (abhydrolase domain containing 2, acylglycerol lipase)
- ZNF91 (zinc finger protein 91)
- TTC3 (tetratricopeptide repeat domain 3)
- LDLR (low density lipoprotein receptor)
- ARMCX1 (armadillo repeat containing X-linked 1)
- PLCB4 (phospholipase C beta 4)
- MKRN1 (makorin ring finger protein 1)
- ACAT2 (acetyl-CoA acetyltransferase 2)
- VDAC1 (voltage dependent anion channel 1)
- MSMO1 (methylsterol monooxygenase 1)
- TM7SF2 (transmembrane 7 superfamily member 2)
- TIPARP (TCDD inducible poly(ADP-ribose) polymerase)
- H3C10 (H3 clustered histone 10)
- SCD (stearoyl-CoA desaturase)
- TRAPPC6A (trafficking protein particle complex subunit 6A)
- SC5D (sterol-C5-desaturase)
- H2BC21 (H2B clustered histone 21)
- IGF2R (insulin like growth factor 2 receptor)
- ASAH1 (N-acylsphingosine amidohydrolase 1)
- BNIP3L (BCL2 interacting protein 3 like)
- FOXN3 (forkhead box N3)
- H2AC6 (H2A clustered histone 6)
- ORAI3 (ORAI calcium release-activated calcium modulator 3)
- PIK3IP1 (phosphoinositide-3-kinase interacting protein 1)
- TSPAN31 (tetraspanin 31)
- RHOQ (ras homolog family member Q)
- EIF4G3 (eukaryotic translation initiation factor 4 gamma 3)
- ELOB (elongin B)
- SLC19A2 (solute carrier family 19 member 2)
- DMXL2 (Dmx like 2)

Down-regulated or lower (194):
ID3, ESPL1, STRA13, SDC1, PDSS1, RGS2, AKAP12, NCAPG, CD24, COL3A1, CDK2, RFC3, GINS1, CHEK2, PDE4B, LTF, FOSL1, FEN1, SPINK5, TACC3, FKBP11, AQP3, TIPIN, CDC25A, SUV39H1,
HJURP, TRIP13, C5, DTL, MCM6, PFAS, NIBAN1, IFRD2, APOBEC3B, KCNJ16, CDC6, SPC25, BUB1, CDC20, CEP55, TYMS, MCM3, IGL, CKLF, TTK, TOP2A, FXYD5, COL4A1, NES, CXCL1,
CKS1B, KIF14, NDC1, EFEMP1, EMP1, CXCL14, CXCL8, SLCO1B3, CCNA2, GTSE1, PCLAF, LOC388796, KIF4A, PITX1, ICAM3, TPM1, POLE2, OIP5, IGFBP3, FANCI, ARHGDIB, TFPI2, ACTA2, UBE2C, RRM2,
BRCA1, TRBC1, PYCR1, SRGN, CDCA4, NETO2, HMMR, PLK1, ZWINT, CEACAM6, CDKN3, RAD51, ADGRG1, FANCG, NEIL3, KRT7, PRC1, HOXB7, AXL, RACGAP1, RNASEH2A, SLC4A4, SERPINE2, IGFBP1, CDK1,
HOPX, KIF15, SERPINE1, MAL, MAD2L1, SMC4, AURKB, FHL2, SORBS3, NCAPH, PHGDH, ID1, GGT1, ECT2, GINS2, CSTA, GOLT1B, MELK, CENPU, FABP5, PRIM1, MCM4, C1S, ASPM, TPX2,
CENPN, BTG3, FOXM1, NNMT, KIF11, CXCL9, SKA1, TMPO, PSAT1, SMC2, MCM2, KIF20A, CDCA8, GBP1, EXO1, MALL, RAD51AP1, CCN1, IGFBP4, S100A7, TNFAIP6, TM4SF1, TK1, ATAD2, CDT1,
SPAG5, PLK4, BIRC5, ANP32E, COL6A3, KRT19, CIT, MCM5, CENPA, KIF23, ASF1B, AURKA, SPATS2L, SNAP25, TNC, FSCN1, COL4A2, HES1, CDCA3, RFC4, S100A9, CHEK1, DLGAP5, SPDL1, WDHD1,
YKT6, FAS, FKBP14, CDC45, MCM10, MKI67, S100P, GGH, LOXL2, DKK1, MYBL2, PBK, SKP2, NEK2, KIF18B, KIF18A, LMNB2, TROAP, SHCBP1
